Organism: Homo sapiens
Source: Enrichr library LINCS L1000 Chem Pert Consensus Sigs
Set type: genes differentially expressed after treatment with a drug or compound
Resource: https://maayanlab.cloud/sigcom-lincs/#/Download

Up-regulated or higher (242):
AACS, ABHD4, ACAT2, ACKR3, ACSL3, ADCY9, ADIPOR2, AGR2, AKR1B10, AKR1C1, AKR1C2, ALDOC, ANKRD10, ANXA9, ARHGAP32, ARMCX1, ARMCX3, ARMCX6, ASS1, ATP2B1, ATP9A, BASP1, BAZ2B, BEX3, BSG,
BTG1, BTG2, CA12, CACNA2D2, CADM1, CALCOCO1, CAMK2N1, CAPG, CAVIN3, CCDC92, CCNG2, CCNL2, CD99, CDK5RAP3, CDKN1A, CEACAM5, CEACAM6, CEMIP, CEP57, CHI3L1, CLTC, CNOT4, COMP, CPE, CRK,
CST1, CST3, CTNND1, CTSH, CTSK, CYP1B1, CYP51A1, DAAM1, DACT1, DBI, DDIT3, DDIT4, DDX3Y, DGKA, DHCR24, DHCR7, DNAJB6, DNAJB9, DPYSL2, DRAM1, EAPP, EBP, EEF2, EIF1AY, EIF2AK3,
ELOVL6, ENO2, EPHX1, ERG28, F5, FADS1, FADS2, FADS3, FAM117A, FAP, FBLN2, FBN2, FBXO11, FDFT1, FDPS, FGFBP1, FOXD1, FOXO3, FOXO4, FST, FUT8, G6PD, GALNT6, GANAB, GAS6,
GATA6, GEM, GLRX, GM2A, GNAS, GNPDA1, GPR137B, GRN, GULP1, HERPUD1, HMGCR, HMGCS1, HMOX1, HSD17B7, HSPA1A, HSPA6, IDH1, IDI1, IGFBP2, IL1R1, INSIG1, INSIG2, KCNJ15, KCNS3, KDM5D,
KIF1A, LDLR, LIPA, LIPG, LMCD1, LPCAT1, LPIN1, LSS, MAFB, MAGED1, MGP, MINDY1, MKNK2, MMD, MMP11, MSMO1, MVD, MXRA5, MYO1B, MYO1D, NEU1, NOTCH2NLA, NPC1, NPC2, NPDC1,
NPEPL1, NPIPA1, NSDHL, NUPR1, OLFML2B, PAIP1, PAK1, PEG10, PGD, PHYH, PKM, PLVAP, PNN, PNPLA3, POLD4, PPP2R5E, PSAP, PTGES, RAD9A, RAP1GAP, RAP2A, RARRES2, RBPJ, RDH11, RETREG1,
RNF103, RNF167, RPS4Y1, RRAGD, RTL8C, RUNX1, RYBP, S100A11, SC5D, SCD, SCNN1A, SELENOP, SERF2, SERPINA1, SERPINF1, SHB, SLC12A2, SLC19A2, SLC2A10, SLC2A6, SLC38A1, SLCO3A1, SPINK1, SPP1, SQLE,
SQSTM1, SREBF1, SREBF2, SST, STIP1, STX1A, STXBP1, SULF1, SULT1A1, TAC1, TBL1X, TCN1, TFPI, THBS2, TIMP1, TIMP3, TKT, TM7SF2, TMEM135, TMEM97, TNFAIP2, TNFRSF10B, TNFRSF11B, TPBG, TPP1,
TRIB3, TRMT112, TSC22D3, TSPAN15, TUBA1A, TXNIP, UCP2, UGDH, VCAM1, WASL, WDTC1, WIPI1, WSB1, ZCCHC14, ZKSCAN1, ZNF12, ZNF91

Down-regulated or lower (245):
ZNF239 PDE4D GADD45B DIRAS3 PCOLCE2 ATP1B3 PPM1F RHOH MT2A SLC26A2 TSPAN12 CKS1B RCN2 DHRS11 GIMAP6 GNG12 MAOB SELENOW TUBB2A CXCL13 NID2 C1QBP CP GZMB MAP7
BOP1 NETO2 ADM PIP SEH1L NME4 PLGRKT GLIPR1 CSGALNACT1 MYOF MXRA7 MUC16 SMCHD1 CEACAM1 OGFOD3 MT1G KANK1 THAP11 SPAG16 ATF3 MRPS2 NVL FXN BRD7 LIMS1
FEZ2 PUM3 CXADR CD320 LAMP5 AKAP12 PWP2 UCK2 RRP12 RGS4 POLR2I FXYD5 CXCL14 CTPS1 DMD MT1M GNAI1 FZD6 SAMM50 PDHX RBP1 NFATC3 ADD3 LAMA5 NAE1
TRPS1 DSP BCHE MAFF GBP1 RPP40 RCAN1 SELL TBC1D31 KRT17 SCO2 TSPAN7 TRIB2 RRP15 P3H2 GIMAP4 LCP2 FAM3C UTP14A ALDH5A1 ANXA1 MT1HL1 CD38 TRIP13 DPH2
GZMA POLR1E TACSTD2 PTDSS1 MAK16 BIRC5 ID4 CSRP1 PLK1 GPM6B RCN1 ZEB1 NCAPD3 ECI2 SRGN MT1E RRP8 BTG3 S100A8 GRWD1 CTSC DDX21 P2RX5 RNF11 FGFR3
CDC25A IKZF1 CST7 ACTG2 GOLM1 LTF TMEM9B EIF3M LY75 PRAME P2RY14 RFC3 MT1H CYTIP NTRK2 SEC14L1 GJA1 CFAP298 GPM6A AKAP7 POLE2 FAM107A GPR171 FABP5 RPIA
CD96 MT1X ECHS1 UBA2 RRS1 PNO1 ENDOD1 VLDLR PSAT1 PFKP MECOM NAV3 SIK1 RHOB ANP32E NAT10 ABCE1 DDX60 F2RL1 SLC4A4 SPARCL1 KLF9 EEF1E1 IDO1 ZIC1
WFDC1 PDGFRA MAP2K6 TUBB6 UPK1B SMC1A TBXA2R DPYSL3 ME2 CCDC86 PRKD3 WEE1 MAP3K5 NOLC1 CXCL8 TM4SF1 HERC5 SRP72 HOPX EGR3 CDKN2C FLT3 ELANE PTP4A1 XPNPEP1
POSTN TFAP2C MT1F ARL4A HEY1 SRM GCFC2 EMP1 SOX17 CD69 KRT5 ACADM ITM2A AGPS RTN1 NPM3 YRDC ICAM2 PTCH1 WDR3 KRT1 NOP16 TXNDC9 PXDC1 EPB41L4B
NAAA DEGS1 DIMT1 NR2F1 EGR2 CCL5 DNAJC2 S100A9 PON2 MYCBP WDR12 PI15 SPON1 PLBD1 NR4A2 ACSL5 SUV39H1 CCNA2 APOLD1 CCL4

Gene list: Y-134
